Organism: Homo sapiens
Source: Enrichr library Sciplex Drug Perturbation Signatures 2025
Set type: genes differentially expressed after treatment with a drug or compound
Resource: https://jaspar.elixir.no/

Up-regulated or higher (500):
CEP95, CCDC47, RBMX, GRINA, CBX4, CDK19, SIDT1, ZNF106, SOS1, SLC7A1, SGMS1, ATAD2B, SCAF1, UBE3D, ATOSA, SUGP2, ARSG, RPL9, FDPS, HACD3, NDUFV3, METTL2A, REPS1, SYDE2, TRIM4,
NECTIN2, JMJD1C, CD63, SRPK2, ITGB4, CNKSR3, MIDEAS, ANAPC16, ARHGAP24, PHF20, KIF5B, UBE2K, MYO5C, ZDHHC7, CSPP1, CXXC5, SLC39A1, GRB14, CCDC170, GTPBP4, KIF1B, EMP2, RACK1, UGGT2, LIN7A,
CEP120, DSCAM, MINK1, NEMP1, WDR83OS, RPL15, ICA1, UACA, HP1BP3, NCOA6, MORC2, NAA25, XPO5, MED13, RPS6KA3, RPL32, GIT2, NOL11, TNPO1, TRIP12, PROSER3, HSPB1, UIMC1, RPL34, KRT19,
STC1, YME1L1, SLC30A5, CHD3, SMG6, WWP2, HPRT1, ELAPOR1, ECI1, SLC25A16, ZSWIM6, DNAJC22, SULF2, ZCCHC7, COBL, TMED3, TPM4, KRT18, ARHGEF7, ITM2C, LTBP4, TMCO4, RPS14, CMIP, CA4,
FXYD3, HOOK2, MYO9B, SLC44A1, AKAP1, CSNK1A1, ARID1B, PTPRA, WDR44, YWHAZ, RPS2, NT5C3A, TBL1XR1, SFTPA2, ZNF254, ITPR2, HIF1A, FTL, TNRC18, NOL8, PIP5K1A, COX6C, ATP5F1D, SNX1, HSPD1,
ABHD12, FLNA, MYO10, OGA, CFDP1, FLNB, AOPEP, XPR1, PRKDC, RPL7, ARPC4-TTLL3, TXNRD1, MAP2K5, MARVELD2, PPP3CA, RPL30, MAST4, FMN1, STARD13, SNX2, RPS8, GIPC1, ASAP2, GPC6, RPL36,
THOC2, RIPK2, RPL5, GTF2I, NACC2, SPTAN1, VAV3, SENP5, RPS21, NEDD8, ATXN7L1, PTPN18, APPBP2, DSTN, MARCHF7, ARHGAP10, TFF1, TOR3A, SNRNP70, ETFA, ACAP2, CABLES1, FOCAD, NRG3, NUMB,
PXMP2, WDR37, RBM3, PA2G4, THRB, DDX41, RPS10, CTPS2, RAB11FIP3, CENPP, POU2F1, RANBP10, ABCA5, SEMA3D, BTN3A3, SLC24A3, LRP5, VPS72, MAVS, ARSD, ZNF638, HIVEP2, KMT5B, SPG7, RNF114,
RPL23A, RPL3, MACROD1, LRSAM1, RPRD2, ZNF821, KAT6B, RRM1, TMEM178B, NCKAP5, RTTN, ROCK2, UBE2G1, KDM2B, FAF1, LGALS3, PAPOLA, PMPCA, HHAT, GLG1, SATB2, PSMA5, PARD3, ABI2, ABL1,
IRS1, MIPOL1, ZNF787, MYH9, UTRN, ABHD18, CNOT9, CST3, CDC50A, CBR4, CHKA, TRIM33, SSBP2, TRPC4AP, PPM1A, AP1B1, RERE, TSEN2, APOD, RUNX1, MBOAT7, BCAS1, GON4L, HNRNPC, ZMYM2,
FNBP4, CLDN4, PRKCSH, MARK4, NEDD4L, IMMP2L, ERC2, SLF2, TOM1L2, EPS15L1, VPS53, TRAP1, POLR1B, PAWR, SMURF2, SNX14, DHX37, TFDP2, EDF1, ITSN2, NCAPD2, AHNAK, RPL28, ZDHHC20, DOCK5,
RPL37A, PLEKHB2, RPS3, DDX39B, SORCS2, RPL37, PHACTR2, BRWD1, XPO1, NCOA2, SASH1, IGSF3, CREBBP, ANKRD27, IREB2, PDE8A, TOR1AIP2, CTCF, TP53, NOL10, NEBL, PLEKHA7, SSR4, VAV2, ADARB1,
RPLP0, GLRA3, TUBD1, THEM4, ZNF718, RANBP17, SRBD1, S100A11, GOPC, AGR2, RPS12, CYRIB, EIF2AK3, H1-10, GNPDA1, CUEDC1, RALGAPA2, DOK7, CARM1, HERC2, DDI2, TMBIM6, APRT, VMP1, ZHX2,
FZR1, TAOK3, PIGM, MICAL3, PPFIBP1, ATP6V1H, ANKRD28, PRAG1, CHD8, GPRC5A, UVRAG, ACOT7, RPL39, RAB40C, ATP5MJ, PSMD1, TACC1, BMP7, SCAPER, DCDC2, AP2A2, PARD3B, CCSER1, ITPK1, RPS11,
STAT3, SLC25A43, CADM1, RPS27, WWOX, CYP20A1, GNAI2, ZNF804B, PSMD5, ZZEF1, SCAF11, NFATC3, RPS16, ZNF280D, RPS19, SETD5, AFF4, LPIN2, ZMYND11, PRKD2, UBE2J2, BCR, NUP107, RPL8, SLC22A15,
WAC, STAU1, CALCR, GAPDH, RAP1B, SIK3, PCNX4, KCTD3, RPS15A, DLGAP3, CLU, FAU, GGA1, NOTCH2, CCDC125, UBE2H, ESYT2, PSMD8, ZNF292, OSBPL9, L2HGDH, ENO1, FKBP15, SRRM2, NHS,
TXNIP, TET3, RPLP1, NIPSNAP1, PERP, CERS4, SECISBP2L, RPS29, SEMA4B, KRT8, RPS15, MTSS1, MACROD2, KDM5B, DPM1, SLTM, PARD6B, EEF1A2, PITPNC1, RPL21, PRPF40A, CPEB3, MRPL13, RPL12, GPHN,
PFDN4, COL4A5, SPIRE1, ENSA, IDH3G, ATG7, MRPS18B, XIAP, FOXN3, CLNS1A, SMAD3, HLA-E, DIDO1, GOLGA4, PSMA3, THSD4, RPS5, CARMIL1, TTC23, MYO1E, NDUFS1, UBE2E2, HM13, UBR2, RPL18,
SEPTIN9, PPM1D, TCF25, LMAN2, PSMD12, SIL1, NKTR, GFUS, CTSD, ZNF33A, SOS2, GNA14, LATS2, PTPN1, PPP4R3B, DENND1A, MAU2, ANKHD1-EIF4EBP3, VASP, AEBP2, UBN1, PKP2, NDUFS5, URI1, AMZ1,
MDN1, H3-3B, PDCD7, TOM1L1, SPICE1, SNW1, CLASP2, RNF115, LOC112694756, HEATR5B, CTNND2, CDC42SE2, TOP6BL, KDM1A, CAPNS1, ELOVL1, KAZN, TESK2, RPL11, LRP1B, SLC35D4, UBE2I, BCL2, GFOD2, COG5

Down-regulated or lower (498):
B2M MACROH2A1 DOCK1 SSR3 ANXA2 BCAS3 DDR1 AREG NR6A1 OSBPL1A MICU1 HNRNPH1 KDM7A EIF3A GFRA1 HECTD1 FUT8 IFI27 FAM177A1 MARF1 CEP350 RIC8B TPST1 KIF20B NR2F2
ZFHX3 PUM1 SDK1 VAPB SON DYNC1H1 KNOP1 DEK EPHA4 C2CD3 TRIM37 CHD9 PRSS23 ECE1 OTUD7B BRD2 FBH1 ELP2 RBBP5 RAB31 ERBB3 DNAJC11 KYNU PACS1 PLEKHA6
POTEF ECHS1 ACP6 H2BC5 TAF2 AUTS2 YLPM1 SYNE2 GNAS HLA-A H3C4 GPBP1 EIF2AK2 CSNK1D TANC2 PPP1R12B TBK1 MSI2 LRIF1 CASP8AP2 CD59 FIS1 FBXL17 MMAB PRRC2B
PUM2 PRP4K ARPC2 MTHFD1L EPCAM RHPN2 CSE1L VAPA NCOA3 EEIG1 AVEN PRLR TAF1B UBE2N SIPA1L1 TET2 GATA3 HNRNPA2B1 ANXA4 ITGB1 SCD HNRNPM NFYC SLC6A4 SOX4
SPAST EPB41L2 RGS6 NF1 NCKAP1 LCOR CPLANE1 CEP128 PODXL NAT8 REEP3 IBTK NPNT CTNNBL1 RASAL2 CASK UBAP1 IGFBP5 BLTP1 ADCY1 XBP1 CSTB DROSHA ASCC3 TPBG
VPS41 TRAPPC9 MAP4K3 BICD1 PTRH2 PPP4R1 GNAQ WDR62 MYO1B LYPD6B DLC1 DNMBP MALRD1 PTPRE RBM15 FRYL CHCHD3 SRGAP1 MGA RPS25 HEATR6 FREM2 ERCC6L2 QRSL1 FBXW4
COG8 LRPPRC SPTLC2 PPP2R2D TBC1D9 REV1 NRIP1 KANSL1 ANKRD13C NUP153 EPC1 ATP2B4 MYO16 SLC4A7 PRRC2C AKAP13 CD9 PRR11 EIF4G1 GRB2 CBX5 SPOPL NDUFAF6 BRD4 MARK3
FBP1 ANKRD52 CHSY1 UBQLN1 MRTFB SCAI RMND1 TMOD3 SRP9 DYM NCOA1 AGO2 HOMER2 PBRM1 ADAR CCDC88C SLC25A3 ELOF1 BRIP1 CBFA2T3 LMAN1 VPS26C NAA15 DTNA S100A10
MON2 BTBD9 AFDN SYTL4 HSP90AA1 UNK ZBTB37 MRPS11 TSC22D1 PTMS SLC39A6 ARFGEF2 DRAM1 RANBP9 EIF5 CHEK2 ZHX3 RABEP1 ZNFX1 TMED10 SNX24 KTN1 SKA2 NSMCE2 FOXO3
EIF4G3 ASPM ARHGEF12 ZDHHC5 RSF1 ASXL2 UBR4 CTSH TSPAN14 WBP11 RAPH1 IQCB1 PRKCA VKORC1L1 CKAP4 ANKRD26 CROCC NPHP3 SERINC5 LNX2 PHIP KIF3B PRC1 INPP4B GATAD2B
COA1 BRD10 ARHGEF9 MTMR12 AKT1 DEPDC1B SMG7 B3GALNT2 DLG1 TTC39C RDH11 RCOR1 NHLRC2 PDAP1 ZNF652 SEPTIN7 ZNRF3 RBBP7 DICER1 TRAM1 CMYA5 UBC COX6A1 GNGT1 HSPA5
MAST2 XRCC5 TRPS1 DIAPH1 BPTF PLIN3 IFITM3 MYL6 MED14 UNC13B VTI1A G2E3 UGGT1 ICE1 KIDINS220 VWA8 AK1 PSMB5 PRXL2A SETD2 FASN ETF1 SLC38A2 PCLO MAN2A1
GRHL2 E2F6 PIK3R1 CCT6A TTC3 MTDH LAMP2 NME1 LPCAT1 PTBP2 CNOT4 SMC4 PICALM GGA2 INSIG1 SPTBN1 RPS6KB1 NEMF NSD3 GALNT1 KMT2C TMEM243 HSPH1 FAM222B TCF12
ZNF91 RNF4 B4GALT5 CELSR2 CRLF3 TEX14 JARID2 SHMT1 CRK PDS5A ITGAV JAK2 CLTC PLCB1 CCSER2 PPP1R13B TP53BP1 NECAB1 SETX MAPK1 ZBTB41 PDIA4 PMEPA1 ATMIN GMPS
USP4 NHSL1 MECP2 RPS6 HECTD4 EXOC3 EIF2AK1 HCFC1 CDV3 RFX7 EPHA7 HDGF THRAP3 RMDN1 AKAP9 SLC20A2 WWP1 TPX2 RRBP1 MCM3AP VPS13D ATP9A RHOBTB3 YY1 SLC38A1
N4BP2L2 TMEM41A PLEKHA5 CAMSAP1 UBXN4 HSPA8 ANKRD17 PPFIA1 CCND1 ATXN1 LYPLA1 SEMA3C FBXO21 ASXL1 SCAMP2 DLG5 CD81 UBE2B NNT VANGL1 CHPT1 CLPTM1 NRCAM MASTL MAP4K4
GFOD1 R3HDM2 PPDPF APBB2 CALU MKLN1 SLC25A2 CNOT2 ERBIN AGO3 IQANK1 PHF14 RPS18 SYTL2 ERBB4 TOB1 ARHGEF11 BUD23 LURAP1L ZNF516 TMEM64 ENOSF1 LLGL2 NHERF1 LRBA
VPS13A KDELR1 SDC1 APP OGDH ATP2B1 CENPB USP32 FKTN ESR1 THEM6 MIS18BP1 TCF20 NCOR1 CD47 PKP4 SYNJ2 TEAD1 WDFY3 LPP MTA3 OGFOD3 MYCBP2 TENM3 SEC11A
REST IGF1R TYW1B DDX6 LTN1 AP2S1 SPIRE2 ACACA CSDE1 KMT2A PTPN11 KCNMA1 ABCC5 N4BP2 AFTPH ZBTB1 CAMSAP2 IFI6 MLLT3 GDI2 DDOST RBM17 EIF2S1 KIAA0232 AK2
UPF1 VPS13B GCH1 LARP1B PKIB CPT1A MYO6 MAPKAPK2 DAAM1 PPP2R5E REV3L GANAB EXOC6 SERPINA2 PHLPP2 BRCA2 DST OLA1 SLC7A2 MAP2K4 SMARCC1 ARRDC1 NUCKS1

Gene set: MCF7 EED226 10NM 24H
